# Mswi Smarcb1 Smarcb1-Null Settings GSE124903 9

Organism: Homo sapiens
Source: Enrichr library RNAseq Automatic GEO Signatures Human
Set type: genes differentially expressed between conditions of a GEO RNA-seq study

Up-regulated or higher (249):
PLN, ADRB1, HSD11B1, ACAT1, TRIM4, KRT12, LRP10, HOXC8, SPG21, LGALS3, HOPX, NFIC, TENM1, SERPINE2, THG1L, MCTP2, PTHLH, KRT10, GYPE, DDX39AP1, KRTAP4-2, SPARCL1, ITIH5, NFIX, CRYZ,
HOXC4, RP5-1028K7.3, CAMK1D, SH2D1A, PM20D2, RIN3, RPS4X, RWDD2B, OR7E116P, COX5B, BCO2, HOXC10, DENND4A, TRAV39, RELA, ARMC9, TRAC, ZNF37A, CFI, RPS6KB1, INTS14, KRT223P, RFTN1, B2M, MRPS10,
GFY, FPGT, SPAAR, RAC1P1, CTSL, CCND3, SNX18P13, SNX18P12, TWF1, NR4A2, RDH10, GBP2, IL26, ZNF492, SPP1, NUPR1, ITGA4, AL589743.1, ANGPT1, C4B, PRAME, AC090283.3, PMFBP1, CYP4F22, HOXC9,
MR1, DUXAP9, KRT20, HRH1, MYH13, ANKRD20A9P, KRT28, SERPINF1, ZIM2, ATE1, NFKB1, CYTH3, IFI35, VMP1, WNT5A, TNFRSF10D, RP11-329A14.1, CPA4, SLC51B, ABHD15, RP11-1281K21.1, TRAV38-2DV8, HOXA13, SNX18P26, RIN1,
CRTAC1, PEG3, TCF21, NUDT19, RP11-241F15.1, HPS1, MEGF11, HOXA5, CTC-575D19.1, IL13RA1, CCDC8, CSNK1A1, COMT, HOXA7, KRTAP4-9, AGFG2, ABHD14B, DUXAP8, AC145212.1, ZSCAN5A, ETHE1, PLD6, CDIN1, TM4SF1, NR1D1,
COL5A2, PHLDB3, HOXB4, SEPTIN7P3, DCAF6, C1DP1, CASP7, PDX1, ZNF667, CABYR, EMILIN1, SLFN11, RERG, TMEM87B, KRT27, KRTAP9-1, HSD17B11, OGN, ZBTB38, TYK2, BCL3, PDE8A, TRIM69, KRT24, PDCD6,
PLP2, SH3RF2, ARSB, TMEM117, LRRC53, BP-21264C1.1, RTL9, POSTN, C1D, C1R, RXRB, HTR2B, SMOC2, ERCC1, LLNLR-285B5.1, ZNF583, NBEAP3, EMP1, NXT2, H2AJ, DCN, ARHGEF28, NCR3LG1, HIC1, PPFIBP1,
HOXA4, PDE12, SHOX, GUCA1B, ST6GALNAC4, ADAM9, NSMCE1, BHLHE40, COL3A1, P2RY14, ITGA10, MTMR11, CEMIP, FOXJ2, TAMM41, RUNX3, RNH1, RASL11A, KRT25, FOXC1, MYL12B, HOXC5, DCLK1, KRTAP4-11, CEBPD,
CREM, SOCS5, CFH, NOMO1, SMIM3, ZFP69, SPTSSA, KLF9, MBD2, LUM, TBX2, SPINK2, DIRAS2, SMARCB1, GAS2L1, KRT23, KRTAP4-4, BMERB1, KLHDC10, SFMBT2, NEK9, ZNF41, AC145212.2, TRAV41, HOXB13,
MRPS27, GPD1L, NPRL3, MBNL1, KRT222, TEKT4P2, OSMR, HOXC6, PLPP3, NFATC2, HSD17B1, CES2, RAB27A, HRCT1, GMDS, KLF14, SMIM15, MPI, MLLT6, RANBP3L, CPNE8, MTUS1, ITPRID2, TGM2

Down-regulated or lower (250):
AASS, ABLIM1, ACP2, ACTB, ACVR2B, ADAMTS3, ADGRV1, AGPS, AKAP13, AKIRIN1, ALDH2, ALDH3A2, ALPL, AP1S2, ARHGEF11, ARHGEF26, ARID1A, ARID3B, ATP1B2, AZIN1, BEX4, BEX5, BIN1, BTF3L4, C17orf75,
C1orf226, CACHD1, CCDC14, CCNB1IP1, CECR2, CENPF, CENPU, CENPV, CEP85, CHCHD7, CHD6, CLIC4, CNKSR1, CPZ, CSRP2, CTSZ, CUX2, CXADR, CXXC5, CYP27C1, CYYR1, DCBLD2, DES, DHTKD1, DLG3,
DMC1, DMTF1, DNM1, DOK5, DRC8, DSC2, DSP, EIF1B, EIF4EBP2, ENAH, ENO2, ENPP4, EPDR1, EPM2A, FADS1, FAM111B, FGF11, FNBP1L, FOXP1, FRMD4A, FSCN1, G3BP2, GALNT8, GJA1, GLUL,
GNAI2, GNB1, GPHRB, GRM8, GTF2IP1, H3-3A, H3P6, IDH2, IFFO1, IGF1R, IGF2BP1, INAVA, INPP5F, IRS2, ITGA7, JUP, KCTD3, KDM1A, KLHL7, KNTC1, LARGE1, LDB2, LIN28A, LIN28B, LINGO1,
LLGL2, LMO4, LRRC3B, LRRCC1, MAGED4, MAGED4B, MAGEL2, MAPK6, MARCKSL1, MAST4, MASTL, MDC1, MEGF6, MEX3A, MID2, MIDN, MMP11, MTMR9LP, MTND2P28, MYCN, MYH10, NASP, NECAB1, NKTR, NLK,
NOS1AP, NR6A1, NT5DC2, NUDT10, NYNRIN, OBSCN, ODAD2, ORC1, OSBPL7, OSBPL9, OXCT1, PARP8, PATZ1, PCSK5, PCYT1B, PDE4DIP, PDE7A, PDPR, PELI1, PID1, PKD1P5, PLAG1, PLCG1, PLEKHA7, PLEKHO1,
PLXND1, PNMA8A, POGZ, PPP4R1, PRKD1, PRKD3, PRKG1, PRRC2C, PRTFDC1, PRUNE2, PTBP2, PTER, RALGPS2, RBBP7, RBM8A, RERE, RNASEL, RNF115, RNF220, RRN3P1, RTKN2, SCG5, SECISBP2, SELENOP, SEPTIN9,
SERPING1, SINHCAF, SLC13A3, SLC19A2, SLC25A13, SLC25A29, SMARCC1, SMC1A, SMC3, SNX7, SPARC, SPINK5, SPRY2, SRP9, STOX2, SUSD1, SYNE2, TCF7L2, TCIRG1, TENM3, THEM4, TLE1, TMEM108, TMEM178A, TMEM25,
TMEM98, TRAF4, TRIM17, TRIM33, TRIM71, TRIQK, TSPAN11, TSPAN14, TSPAN6, TSPOAP1, TSTD1, UCHL1, UCP2, USP11, VANGL2, VCAN, WDFY2, WDR6, XKR5, YBX2, ZBTB39, ZMYM2, ZNF154, ZNF204P, ZNF253,
ZNF320, ZNF334, ZNF354C, ZNF415, ZNF423, ZNF426, ZNF43, ZNF431, ZNF518A, ZNF532, ZNF559, ZNF577, ZNF614, ZNF620, ZNF626, ZNF649, ZNF681, ZNF710, ZNF724, ZNF785, ZNF816-ZNF321P, ZNF826P, ZNF853, ZNF90, ZNF93

Study: GSE124903
